Set: Ethinylestradiol-1480 mg/kg in Corn Oil-Rat-Liver-1d
Species: Rattus norvegicus
Database: Enrichr library DrugMatrix
Set type: genes differentially expressed in rat or human cells and tissues after a compound
Resource: https://ntp.niehs.nih.gov/drugmatrix/

Up-regulated or higher (294):
Abcc3, Acsl4, Actl6a, Acy1, Adtrp, Afg3l2, Auh, Agt, Akr1a1, Akr1b15, Akr1c14, Akr1d1, Akr7a3, Alas1, Anapc2, Anp32e, Ap2m1, Asic3, Atad3a, Atp5f1a, Atp5mc3, Atp5pb, Banf1, Bex3, Btf3,
Bud23, Bzw1, C18h18orf32, C1qbp, Calm2, Calm3, Capn15, Cavin3, Cbs, Ccdc47, Ccdc86, Ccng1, Cct2, Cdv3l1, Cfl1, Chordc1, Ciapin1, Cisd1, Cnn3, Cops4, Creg1, Cycs, Cyp2c6, Cyp3a23-3a1, Dctpp1,
Ddit4l, Dnaja2, Dohh, Dynll1, Eef1b2, Eef1e1, Eif2s1, Eif2s2, Eif3g, Eif4a1, Eif4e, Eif5, Ephx1, Esd, Etf1, Fam98a, Fbl, Fem1b, Fkbp11, Fkbp1a, Gars1, Gbe1, Gclc, Gclm, Ghdc,
Glod5, Gng13, Gnpnat1, Gspt1, Gsta2, Gstm1, Gstp1, Guk1, Hao2, Havcr1, Herpud1, Hikeshi, Hmgcr, Hmgn1, Hmgn3, Hmox1, Hnrnpk, Hnrnpm, Hprt1, Hspa8, Hspb8, Hspe1, Iars1, Ibsp, Ifrd2,
Immt, Inmt, Insig2, Ipo7, Isyna1, Itpa, Jagn1, Katnbl1, Kcna2, Kdelr2, L3mbtl2, Lage3, Ldlr, Leng9, Lgals8, Lmcd1, LOC685548, Lpcat1, Lsm5, Ltn1, Lyar, Lypla2, Mal2, Mat2b, Mbd3,
Mcrip2, Mgmt, Mgst1, Mif, Mogs, Mphosph8, Mrfap1, Mrpl17, Mrpl28, Mrpl42, Mrps12, Mrps30, Mrps35, Mrps5, Mrps7, Ncln, Nedd4, Nedd8, Net1, Nifk, Nme2, Nomo1, Npm1, Nptxr, Nqo1,
Nsa2, Nsun2, Nudt4, Nudt7, Nxt1, Ola1, Olig1, Orm1, Osbpl9, Pabir1, Pacc1, Pcbp1, Pck1, Perp, Pfkfb1, Pgam1, Pgap6, Pgk1, Pgrmc1, Phb2, Pitrm1, Plekhf2, Plpp2, Pnpla2, Polr2i,
Pon1, Popdc2, Ppa1, Prps1, Psat1, Psma1, Psma4, Psma5, Psma6, Psmb3, Psmb7, Psmc1, Psmc2, Psmd4, Psmd5, Psmd6, Ptcd3, Ptgr1, Ptpn7, Pum3, Rab5if, Rab6a, Rack1, Rad23b, Rai14,
Ran, Rbbp7, Rbis, Rbm25l1, Rbm8a, Reep6, Rexo2, RGD1561181, RGD1563521, RGD1564906, Rheb, Rnf10, Rpl10a, Rpl23, Rpl32, Rpl39, Rps10, Rps11, Rps17, Rps19, Rps20, Rps3a, Rps6, Rps8, Rpsa,
Rrp7a, Rsl1d1, Sars1, Selenof, Selenow, Serpini2, Shmt2, Slc25a3, Slc3a2, Slc40a1, Slc48a1, Slc7a12, Snrpel1, Spcs3, Spon2, Srm, Srxn1, Ssr2, Stard7, Stbd1, Stip1, Stmn1, Sult1e1, Swi5, Tacr1,
Tardbp, Tbca, Tbce, Tcp1, Tfam, Tfrc, Thada, Timcc, Timm10, Timm13, Timm8a1, Tln2, Tmed2, Tmed9, Tmem147, Tmem41a, Tmpo, Tnf, Tnfrsf9, Trim28, Trnt1, Tsku, Ttc1, Tuba1b, Tubb4b,
Tubb5, Txn1, Uba2, Ube2b, Ubl3, Ubqln1, Ugdh, Ugp2, Ugt2b15, Usp14, Usp5, Vdac2, Vdac3, Vmp1, Vps51, Vrk3, Yars1, Ywhah, Zfhx4

Down-regulated or lower (306):
Aadat, Abat, Abcb11, Abcc6, Abhd14b, Abi1, Acaa2, Acadl, Acadm, Acadvl, Acly, Acp2, Acsl1, Acsl3, Acss2, Adh1c, Ahcy, Aif1, Alad, Alcam, Aldh3a2, Aldh6a1, Amacr, Anapc11, Ang,
Anpep, Apcs, Apoa1, Apoa2, Apoa5, Apoc1, Apoe, As3mt, Asgr1, Asgr2, Atp5mc2, Avpr1a, Azgp1, Baat, Bckdhb, Bsg, C13h1orf115, C1qa, C1qb, C1qc, C1s, C2, C3, C4bpa, C4bpb,
C9, Ca3, Canx, Carhsp1, Ccl6, Cd302, Cd74, Cdc50a, Cdh1, Cdo1, Cela1, Cfi, Cideb, Clpx, Cmbl, Col18a1, Comt, Cope, Copz1, Cp, Cpb2, Cpn1, Cpq, Cpt1a, Crot,
Csad, Cth, Ctsc, Ctsf, Ctss, Cxcl12, Cxxc5, Cyp1a2, Cyp2a2, Cyp2c11, Cyp2c22, Cyp2e1, Cyp3a18, Cyp4f6, Cyp51, Cyp7a1, Dcxr, Ddc, Decr1, Dgat2, Dhrs3, Dhtkd1, Dnajc3, Dnase1l3, Uox,
Dpyd, Dpys, Ebp, Echdc1, Echdc2, Echs1, Eci3, Egfr, Ehhadh, Etfb, Ethe1, F10, F5, Fabp1, Fabp7, Fads1, Fads2, Fasn, Fbp1, Fcna, Fdft1, Fetub, Fgb, Fmo1, Fmo5,
G0s2, G6pc1, Gamt, Gc, Gck, Gckr, Gda, Gjb1, Gk, Glul, Gnmt, Grhpr, Gsta3, Gstt3, Gucy1b2, Gusb, H1f0, Hacl1, Hadh, Hp, Hrg, Hsd17b2, Hsd17b6, HSD3B, Iah1,
Icam1, Idi1, Igfbp3, Isca2, Itih3, Itih4, Itm2c, Kat2b, Khk, Pnp, Kmo, Kynu, Lamp2, Lcat, Ldha, Ldhal1, Lhpp, Lipc, LOC120101643, Lrp1, Macrod1, Maob, Map2k5, Masp2, Mat1a,
Mcee, Mgat4b, Mlycd, Mpc1, Mrpl15, Msmo1, Msrb1, Mtarc1, Mtarc2, Mvd, Mvk, Napa, Ndufb8, Ndufs7, Nit2, Nlgn2, Nlrp6, Nme3, Notch2, Npc2, Nr1h3, Nr1h4, Nrbp2, Nrep, Nsdhl,
Nt5e, Oaf, Os9, Osgin1, Otc, Pah, Papss2, Pbld1, Pccb, Pdia3, Pdia5, Pecr, Pemt, Pgrmc2, Pigr, Plg, Plpp3, Pmvk, Pnrc1, Ppdpf, Ppp1r3c, Prkd3, Proc, Prodh1, Prodh2,
Prph, Psme1, Psmg1, Pts, Pttg1ip, Pxmp2, Rab29, Rarres2, Rbp1, Rcbtb2, Rcl1, Rdh11, Reln, Retsat, RGD1565157, RGD1565889, Rida, Rnase4, Rnaset2, Rnls, Rpl10, Rpl12, Rpl29, Rpl6, RT1-Da,
Sar1b, Sc5d, Scarb1, Scp2, Sdc2, Sdhb, Sdhd, Selenop, Serpina10, Serpina11, Serpina3c, Serpina3m, Serpina3n, Serpind1, Serping1, Slc10a1, Slc19a2, Slc22a18, Slc22a7, Slc25a30, Slc27a2, Slc37a4, Slc6a13, Slco1a1, Slco2b1,
Smim14, Smpd1, Sod1, Sparc, Spp2, Srd5a1, Stac3, Stap2, Stat2, Stt3b, Sult1a1, SULT1C1, Sult2a1, Tm4sf4, Tmbim6, Tmem176a, Tmem256, Tmem53, Tpt1, Tsc22d1, Tspan31, Tst, Txnip, Tyrobp, Upb1,
Uqcrh, Vkorc1, Vtn, Wbp1l, Yipf1, Zfp36l1
